Organism: Homo sapiens
Source: Enrichr library LINCS L1000 Chem Pert Consensus Sigs
Set type: genes differentially expressed after treatment with a drug or compound
Resource: https://maayanlab.cloud/sigcom-lincs/#/Download

Up-regulated or higher (244):
ABCA8 ABHD6 ADAMDEC1 ADAT1 ADGRG2 ADH1B ADIPOQ ADO AKR1B1 AKR7A2 ALDH1A2 ALDH7A1 ALDH9A1 ALOX15B ANXA10 ANXA4 ANXA6 APOD ARNT2 AZGP1 BEX1 BHLHE40 BPHL C7 CACNA2D2
CALCB CAPN2 CAV1 CBX5 CCDC86 CD320 CD36 CD52 CD81 CDC42 CDC42EP3 CDK18 CDKN2A CEACAM6 CEBPD CHD9 CITED1 CLIP3 COL4A6 CPB1 CPE CRABP1 CSAD CSRP1 CTBP2
CTSE CTSO CUX2 CXCL13 CXCL14 CXCL2 CXCL3 CYP26A1 CYP26B1 DAAM2 DAPK1 DCLK1 DDR2 DDX21 DEGS1 DENND5A DHFR DMBT1 DNAJA3 DNMT3A DPYSL2 DTL ECHDC3 EDIL3 ENPP2
EREG FASN FEN1 FGFR2 FUBP1 G0S2 G3BP1 GABBR1 GGT1 GINS1 GLG1 GNAI1 GPRC5B GUCY1A1 HEATR1 HK2 HMG20B HMGB2 HNRNPH1 IDO1 IGFBP5 IPO5 ISL1 ISYNA1 ITFG1
ITIH5 ITM2A ITM2B ITPR3 IVNS1ABP KCNJ16 KCNK3 LGALS1 LGALS2 LGALS3BP LIN28A LONP2 LOXL2 LPAR1 LPCAT1 LY6E LYN MCM3 MCM4 MCM6 MMD MPHOSPH8 MS4A1 MSN MTA1
MTR MYBL1 MYLK MYRF NANOG NDNF NEFH NKX2-2 NLRP2 NME3 NOC3L NOTCH2NLA NPIPB3 NPY1R NR2F1 NTRK2 NTS NUP85 NVL OPHN1 PAK1 PAPSS2 PBX1 PCNA PDGFD
PFKFB3 PFKL PFKP PGAM1 PGGHG PHC1 PIEZO2 PIP PJA1 PLAAT3 PLCXD1 PLIN2 PLXNB2 PMP22 PNMA2 PPP1R1A PRKCZ PRKDC PRUNE2 PSIP1 PTGDS PTGER3 QSOX1 RARRES2 RBM26
RBM34 RBPMS RGL1 RNASE1 RNF125 RPL10 S100PBP SALL2 SAMD4A SCD SCD5 SCGB2A2 SCUBE2 SDC4 SECISBP2 SELENOP SERPINA5 SETBP1 SH3BGRL SLC16A1 SLC27A2 SLC2A3 SLC38A1 SLC3A1 SLC5A6
SLC6A8 SMC1A SNX5 SOX11 SPARC SPINK2 SRC ST18 STAT6 STON1 SULT1C2 SUPT16H SUPV3L1 SYNPO SYT1 TENT4A TFF1 TGFBR3 TIMP1 TLN1 TLR4 TMEM47 TNC TNFAIP6 TNS3
TOX3 TRIB2 TRMT5 TSPAN13 TUBB2B TWIST1 TYMS UBE2G2 VCAM1 VCL VNN1 WLS WSB1 WT1 YME1L1 ZBTB20 ZFP36L1 ZNF532 ZNF589

Down-regulated or lower (248):
CCDC6, LRRC32, UBL3, KLK10, ID1, FGFBP1, VAMP8, MICAL2, WIPI1, CCN2, LSM5, DKK1, ABAT, ATP5MG, SLC19A2, HIVEP2, APOC2, RGS10, SPOCK1, PODXL, TPD52L1, PDLIM4, ASRGL1, CD9, EXPH5,
BPGM, MAN1A1, KRT15, DEFB1, GPX2, TXN, SPRR3, PON2, RGCC, MPP1, NDUFS3, MYB, KRT5, LAPTM4B, TGFA, SPRR1A, PRDX2, KRT23, CAVIN3, GTPBP8, HOMER1, APBB2, S1PR1, TOB1, RHCG,
PPP1R15A, SPATS2L, TSPAN6, B2M, OXA1L, RNF11, EIF5, HSPB1, DHRS7, SDC2, ASPN, CD59, PLAC8, MAGEA3, MCFD2, AGT, LIMS1, TBPL1, CDKN1A, SRGN, S100A10, GALNT3, MICA, EVI2A, ODAM,
FOXC1, IGFBP2, HSPA8, SELENBP1, SH3TC1, PDCD4, HTATIP2, MRPS16, SPON1, TPRKB, KRT6A, TRPS1, CYCS, HECA, CYTIP, HMGCS2, ADGRE5, REXO2, LYZ, MYO1B, PERP, MAGEA1, LAMP3, PTPRE, PTDSS1,
LEF1, KRT16, ISG20, CTNNAL1, ROCK2, MICB, MSX1, MT2A, TSPAN5, ALOX5, GPX7, UBE2S, AQP3, YPEL5, BMPR2, DCK, GIMAP4, TTR, CTSB, KRT13, SNCA, SLC43A3, PLAU, BGN, SRPRA,
CREB3L1, VAMP5, F2RL1, MXD4, PROM1, MT1HL1, MAL, FGFR4, E2F2, PEX11A, IL1R1, SLPI, TM6SF1, GAS6, SLC47A1, IFI27, NINJ2, AMACR, SC5D, BCL11A, INHBA, PFN2, TWSG1, S100A14, MFAP5,
SLC31A2, ARL5A, TM4SF1, CCNA1, CD53, TGFBI, CHPT1, ADAM15, SPAG1, CALB1, TPPP3, ZSCAN31, GNA15, SORL1, PKIA, IKZF1, HLA-B, HMOX1, DIO1, HIGD1A, STK38L, LTBP2, KLK8, ESRP1, ATP5MC3,
ITGA6, MT1F, MSLN, UBE2E3, PSME4, TXNDC9, LY75, DLK1, LCN2, PBK, DSG3, CASP4, GNAS, PTX3, TMEM243, MGAT4A, CKS2, TUBA4A, RUNX1, CD27, TACSTD2, ST14, TNFSF10, UCP2, EPCAM,
NQO1, POLR1D, CARMIL1, IFT20, HTRA1, MT1G, PRG2, RDH11, REEP5, LAMC1, MT1E, GGH, PCTP, EFEMP1, CD55, MT1H, DEPTOR, RTN1, TNFAIP3, CA12, GOT1, ID3, CLEC11A, RAB4A, GREB1,
SPHK1, MBOAT7, MUC16, SPRR2B, BAG3, TFRC, S100A2, APOH, AK1, CXCL8, NEU1, PTBP3, FDX1, RGS4, RAPGEF2, PPP1R2, WDR47, EHF, CAST, ANPEP, KLK11, MAGEA6, FZD6

Gene set: AZD-1981
